Set: Human biceps brachii muscles 24 years vs 70 years GDS4858 aging:33
Species: Homo sapiens
Database: Enrichr library Aging Perturbations from GEO
Study: GDS4858
Set type: genes differentially expressed between older and younger samples
Resource: http://www.ncbi.nlm.nih.gov/geo/

Up-regulated or higher (233):
ACP4, ACTC1, ACTN3, ACVR1C, ADAMTS5, ADCY8, ADH1B, ADIPOQ, ADIRF, ADRA2A, AEBP1, AHRR, AKR1C3, ALDH1A3, AMIGO2, AMOTL2, ANKRD20A9P, ANP32B, ANXA5, AOC3, APOD, AQP1, ARHGAP36, ARL6IP1, ASB15,
ASS1, ATP8B1, BPIFA4P, C12orf75, C14orf180, C19orf84, C1R, C3, CAB39L, CALM1, CALML6, CCDC3, CCN5, CDO1, CERT1, CES1, CFD, CHRDL1, CHRM5, CHST15, CIDEA, CIDEC, CLU, CNN1, CORO1C,
CPE, CRIM1, CTSO, CTXN3, DACT1, DACT2, DDIT4, DDR2, DDX24, DEMA1, DHRS3, DNAJA1, DNAJC1, DPYSL2, DYNLL1, EBF1, ECRG4, EEF1A1P9, EEF1B2, EFEMP1, EFHD1, EFNB2, EHBP1, EIF3G, ESRRG,
ETS2, FABP4, FABP7, FAM238C, FBLN2, FBXL3, FBXO40, FEZ2, FKBP5, FLRT2, FMO2, FRZB, G0S2, GDA, GDNF, GPAM, GPC6, GREB1L, GTF2H3, H1-2, H19, H3-3B, HMOX1, HOXC6, HSPA1B,
HSPA2, IGFBP6, IGHG2, IL17B, IP6K3, IRF2BPL, ITIH3, ITLN1, KCNAB1, KCNJ18, KCNJ2, KCNQ1DN, KIAA0894, KIF5B, KLF10, LAMA5-AS1, LEP, LGALS1, LINC00310, LINC01007, LOC100134445, LOC100288152, LOC100289333, LOC100505497, LOC100505584,
LOC100506966, LOC100507328, LOC101929076, LOC151121, LONRF3, LRP1B, LRRC71, MALAT1, MAOA, MATN2, METTL21C, METTL27, MFAP5, MGST1, MIR30C2, MRPS6, MSANTD2, MT1E, MT1F, MT1H, MT1HL1, MT1X, MT2A, MTARC1, MYH3,
MYH8, MYOM1, MYPN, NBPF1, NCOA3, NDUFAF1, NEURL1B, NFIL3, NIBAN1, NOTCH2NLA, NPY1R, NQO2, NRIP1, NUDT3, OLFM1, PAMR1, PARM1, PCDH9, PCDHGA8, PCOLCE2, PFKFB3, PHGDH, PIGS, PJA2, PLA2G2A,
PLAAT4, PLIN1, PLIN4, PLPP3, PMS2P9, PPIG, PPP3R1, PRKAR2B, PSMD6-AS2, PTER, RARRES2, RASD1, RBMXL1, RBP4, RLF, ROBO1, RPL3, RPN1, RPS3, RPS4Y1, RPUSD4, S100A4, SAA2, SCD, SCRN1,
SGF29, SIM1, SLC16A10, SLC5A3, SLC67A1, SLIT2, SLITRK4, SLPI, SMAGP, SUSD5, TENT4A, TGFBR3, THOC3, THRSP, TMEM181, TMEM192, TMIGD2, TMSB4X, TMT1A, TNMD, TOP1, TPPP3, TRIOBP, UHMK1, UNC13C,
USP1, VIT, VMO1, WASHC4, WFDC1, WFDC12, ZNF431, ZNF488

Down-regulated or lower (367):
ACAD8, ACADM, ACOX2, ACYP1, ACYP2, AGBL1, AKAP19, AKR1B10, AKT1S1, AMPH, ANGPTL2, ANKRD33B, ANKRD49, AOPEP, APPL2, AQP9, AS3MT, ASPN, ATF3, ATP5PB, BASP1, BCLAF3, BCO2, BHLHE41, BPGM,
BSG, BTBD2, BTG2, C1orf162, C5AR1, C6orf136, CALCOCO1, CALM3, CAMK2B, CAMK2G, CAP1, CAPZB, CARM1, CARNS1, CASTOR3P, CCN1, CD52, CD74, CDC37L1, CDCA7L, CEBPG, CENPV, CHAC2, CHCHD10, CHP1,
CHUK, CIART, CISD1, CKB, CLASP1, CLASRP, CLC, CLIC6, CLPTM1, CMC1, COL5A2, COL6A6, COLEC12, CPVL, CRNDE, CSF2RB, CSGALNACT2, CSRNP1, CTHRC1, CTSLP8, CTSS, CXCR2, CYB5R4, CYP2J2, DBNDD2,
DDN, DDX39A, DEFA3, DENND2C, DGKZ, DHTKD1, DLEU1, DMRT2, DNAJA4, DOK7, DPAGT1, DPH3, DZIP3, EEF1A2, EHBP1L1, EIF2AK3, EIF4EBP1, EIF4EBP3, EN1, ENPP5, ETNPPL, EVI2B, EXTL2, FAM162B, FAM171A1,
FAM217B, FBXO6, FCGR3A, FCGR3B, FGL2, FHIT, FHOD3, FKBP1A, FKTN, FLJ44896, FOS, FSAF1, FUZ, GADD45G, GBF1, GBP3, GCA, GCLM, GLYR1, GON7, GPCPD1, GREM1, GSTM1, GSTM2, GSTM4,
GSTT1, GTF2I, GUF1, GYS1, H2AC19, H2BC21, H2BC6, H2BC7, HACD1, HCFC1R1, HEATR5A, HLA-DQA1, HLA-DRA, HOMER2, HSF1, HSPB6, IDH3A, IER5, IFI44L, IFRD1, IL32, ITGAE, ITGB3BP, ITGB6, ITIH4,
KBTBD2, KCNJ11, KCTD9, KDELR1, KDM1B, KDM2B, KLHL13, KLHL34, KLHL40, KPNA1, KRT31, LAPTM5, LCP1, LINC00844, LINC01002, LINC01003, LINC01560, LMO2, LOC100130360, LOC100190986, LOC100287497, LOC100287807, LOC100288320, LOC100288911, LOC100506114,
LOC100506476, LOC100506563, LOC100506922, LOC100507448, LOC100509621, LOC100510009, LOC100510224, LOC283737, LOC283861, LOC401317, LOC441124, LOC646736, LOC646903, LOC729887, LPIN1, LRRC3B, LRRK2, LRRN1, LYSET, LYZ, MAP1LC3B, MAP2K3, MAPRE3, MEST, METTL21EP,
MFAP3L, MFN1, MFSD1, MGME1, MICU1, MIF, MLLT11, MNDA, MPEG1, MRLN, MRPL4, MRPL48, MSANTD4, MSRA, MSRB2, MYBPH, MYL5, MYO1F, MYPOP, NAMPT, NCEH1, NCF1C, NCF2, NDFIP1, NDUFB8,
NEDD1, NFIC, NINJ2, NKIRAS2, NMRK2, NNT-AS1, NPIPB15, NPIPB5, NPY6RP, NR1D1, NUCB1, NUDT6, OGDH, OGFRL1, OLIG1, OR7E47P, ORAI1, OSBPL3, OTUD1, OVOS2P, OXNAD1, P2RX5, P2RY13, PANK1, PANX1,
PARP4, PARVB, PDK4, PEDS1, PEDS1-UBE2V1, PENK, PHACTR4, PHF5A, PHLDA3, PHTF2, PHYHD1, PKM, PLEKHO1, PLGRKT, POPDC1, POPDC1-AS1, PPIF, PPP1R16A, PRCC, PRKCQ-AS1, PRMT3, PROK2, PRUNE2, PTPN20, RAB30-DT,
RGS18, RGS2, RIPOR2, RNF149, RNF150, RNF166, RNF44, ROGDI, RPAP3, RPS6KC1, RTN2, RXRG, S100A1, S100A12, S100A8, S100A9, S100P, SAC3D1, SCN4B, SDHAP2, SELL, SEMA6C, SF3A3, SH2B3, SH3RF3,
SHANK3, SHISA4, SHPRH, SLC16A1, SLC19A2, SLC22A4, SLC22A5, SLC25A25, SLC25A34, SLC26A9, SLC2A4, SLC38A1, SLC49A4, SLC7A5P2, SMAP1, SMG1P5, SNHG1, SPHAR, SS18L1, ST3GAL6, ST8SIA5, STIMATE, STRN4, TAF1D, TBC1D3H,
TCEAL7, TET1, TFRC, TLR2, TM6SF1, TM9SF4, TMEM185B, TMEM64, TMEM9, TNFRSF12A, TOGARAM2, TP53INP2, TRAPPC1, TRIM41, TRIP10, TTC7B, TYROBP, TYRP1, TYW3, UBE2M, UBR7, UCKL1, UPP1, VEGFB, VNN2,
WBP2, WDSUB1, WEE1, XIRP1, XIST, YAF2, YBEY, YTHDC2, YTHDF3, YWHAE, ZBED5-AS1, ZBTB18, ZCRB1, ZFAND3, ZNF195, ZNF407-AS1, ZNF415
